Transient Gives Rise Innate-Like GSE124525 1
Mus musculus, Enrichr library RNAseq Automatic GEO Signatures Mouse

Study: GSE124525
Set type: genes differentially expressed between conditions of a GEO RNA-seq study

Up-regulated or higher (250):
Rnf217, Mrtfb, Atp10d, Hif3a, Selenbp1, Creb3l2, Tfec, Tmem40, Lamb2, Grk3, Clip3, Muc13, C1qtnf6, F2r, Ctnnal1, Pbx1, Myh10, Frrs1, Rab11fip3, Cd63, Gdf3, Chil5, Myo5c, Podxl, Erc1,
Marveld1, H2-K1, Plcb2, Cpxm1, Osbpl3, Itga2b, Mecom, Fam219a, Slc14a1, Glul, Trim47, Nsmf, Gfi1, Myct1, Hacd4, Hid1, Fgd5, Hsd3b7, Cpd, Gab1, Ptpn14, F5, Cttn, Fgfr3, Pafah2,
Kmt2a, Megf8, Deptor, Snap23, Procr, Lancl3, Stat5a, Rasip1, Fzd4, Gabbr1, Ocrl, Irak3, Slc12a2, Adgrl2, Rbl2, Ppp1r9a, Adcy6, Trpc6, Tfr2, Mllt3, Pdgfb, Gm9821, Capg, Jam3, Amot,
Neurl3, Tent5a, Vsig10, Grb10, Plscr1, Pde4a, Adgra2, Myb, Dach1, Obsl1, Esam, Col4a2, Nkx2-3, Acss2, Scarf1, Cited2, H2-Q4, Slfn9, Mamdc2, Rnf144b, Slc16a2, Gse1, Vdr, Serpina3g, P2rx1,
Plxnc1, Dst, Capn5, Pdlim1, Ephb4, Med12l, Mpdz, Fkbp9, Fnbp1l, Tbxas1, Cyp26b1, Adgre5, Eya2, Ccm2l, Dock6, Shroom4, Arap3, Csgalnact1, Il11ra1, Vezf1, Tek, Gata2, Fhip1b, Inf2, Gm14288,
Nlrc5, Dlg3, Septin8, Sall2, Clstn3, Kctd7, Khk, Flot2, Tie1, Phc1, Smagp, Col18a1, Nrip1, Ttc39b, Gprc5b, Cdk18, Prkg1, Exoc3l, Pkd2, Vwf, Fstl1, Cmtm4, Nbea, Hoxb3, Fam171a2,
Naip6, Tead2, Plxdc2, Klhl4, Tmem140, Zfp467, Arhgef17, Srgap3, Afdn, Plekhg1, Pygl, Maged1, Kcnk5, Ikzf2, Rab38, Cuedc1, H1f10, Anxa5, Prickle1, Pglyrp1, Cdc42bpb, Zfpm1, Dusp3, Mtss2, Ocln,
Mylk, Arhgef40, Zfp521, Aqp1, Meis1, Mink1, Syne2, Unc119, Slc18a2, Gp1ba, Atxn7l1, Robo4, Pkn3, B4galt6, Heatr5a, Ptprb, Fhl1, Treml2, Arhgap29, Appl2, Nrep, Spns2, Slamf1, Nav1, Igf1r,
Vat1, Lama5, Amigo2, Col4a1, Mcf2l, Utrn, Myof, Epdr1, Gucy1a1, Gp9, Stard4, Herc6, Tgm2, Selp, Ski, Mdga1, Hspa12b, Prdm16, Unc13b, Rab27b, St3gal1, Dnaaf9, Pgap4, Myom1, Smarca2,
Ripor3, Icam2, Sorbs3, Stxbp1, Cramp1, Igf2, Shank3, Pdzk1ip1, Ryk, Tgfbr3, Cavin1, Gstm1, Apoe, Mpl, Naip5, Chd3, Fli1, Usp54, Maged2, Lrig2, Exoc6b, F11r, Arhgap31, Cyp4f16, Tbc1d24

Down-regulated or lower (250):
Rflnb, Psma6, Ly9, Gria2, Mndal, Satb1, Sting1, Lcp1, Fut7, Arhgef3, Plac8, GM20390, Flt3, Slc18a1, Il10rb, Nalf1, Pik3ap1, Nfil3, Bfsp2, St8sia1, Ighm, Rtp4, Pbk, Atp1b3, Rhoh,
Septin1, Tox, Mctp2, Bub1, Psmd13, Psmb8, Aldh1b1, Postn, Hmgb1, Pnp, Npm1, Ncf1, Abtb2, Lpar1, Ikzf1, Sorcs2, Itgal, Gmnn, Abcb1b, Cox4i1, Arhgap30, Egln1, B4galnt1, Pdha1, Rnf13,
Nudcd2, Psmc3ip, Gsn, Adh5, Icos, Olfm1, Epb41l3, Prps2, Sdhb, Ifi209, Fbln1, Bdh1, Nhp2, Marcks, Fh1, Cd37, Sema3d, Gfra2, Cnn3, Spag1, Cdh17, Tbxa2r, Tedc1, Dock10, Ranbp1,
Ect2, Tnfaip8, Pacc1, Gpr171, Rcsd1, Pomp, Drc7, Mzb1, Lsm4, Rps23-ps1, Polr2k, Rnf141, Arl4c, Polr2f, Jpt1, Sh2b2, Ebf1, Gm12918, Prr5, Il1r1, Pirb, Padi2, Jakmip1, Lsp1, Cep55,
Ptger2, Gdi2, Tpd52, Prmt1, Il12a, Glis3, Slc39a6, Arl6ip1, Trbc2, Tsc22d1, Ctnnd2, Hnrnpab, Gfra1, Gtpbp4, Zfp706, Nr2c2ap, Arl8b, Hopx, Idh3g, Cycs, Serbp1, Arpp21, Ccr9, Dctpp1, Bzw2,
Hnf4a, Ube2c, Kpna2, Stk10, Ncf4, Palm, Zc3h15, Arhgap9, Tcp1, Lck, Zfp1009, Tnfaip8l2, N4bp3, Ankrd6, Fcrl1, Rnf150, Uaca, Spcs2, Ppih, Evl, Tmem184c, Stmn1, P2ry12, Atp5po, Mn1,
Bank1, Pclaf, Nlrc3, Tmprss3, Kcng1, Ift57, Ppp1r14b, Ran, Gm10146, Galnt3, Chchd4, Ctr9, Ccnb1, Ccr7, Apex1, Glrx3, Psmb7, Chchd1, Themis2, Rpf2, Cd33, Cd34, Nme2, Itgax, Cfl1,
Ifi27, Pira2, Lrp1, Maml3, Kctd12, Mrto4, Sox13, Atp1b1, Lgmn, Card11, Stk17b, Lax1, Sap30, Emb, Ugt1a7c, Cd52, Ccnd1, Il7r, Mpeg1, Haao, Rag2, Parvg, Snrpd3, Tmsb10, Runx2,
Rgl1, Psme2, Mad2l1, Psmd8, Ctss, Nsg2, Ifi206, Tpx2, Milr1, Tespa1, Ifnar2, Acot1, Macroh2a1, Vipr1, Brix1, Sh2d5, Rrp15, Ephb2, BC035044, Bin1, Cd69, Klk8, Gpr174, Dse, Sstr2,
Camk1d, Phf14, Mgat1, Rasal3, Slc35d3, Akna, Emp1, Eif2s1, Nedd9, Crispld2, Gm10123, Sdc4, Notch1, Hlx, Kif23, Serpinb1a, Ckb, Slc9a9, Cobll1, Kif20a, Rag1, Macroh2a2, Tlr7, Tacc3, Calm2
